CPC017 SKB 24H-gsk-3b inhibitor viii-10.0
Homo sapiens, Enrichr library LINCS L1000 Chem Pert

Set type: genes differentially expressed after treatment with a drug or compound
Resource: https://clue.io/

Up-regulated or higher (95):
PKLR, RPA1, NPEPL1, SIKE1, BIRC5, SERPINB13, RREB1, WNT7A, ARID4A, DNAI2, MSX1, IL16, CDC42, PLS3, AHNAK, SOD2, WASHC3, ZSWIM1, CD59, NQO2, WSB2, EDA2R, ACKR4, SPINK2, PODXL,
CARMIL1, SRGN, SNAPC3, SLC38A6, ITCH, RPL31, PLXDC1, CBX1, ERBB3, RPL23AP7, PSIP1, CACNA1D, SPPL2B, TAF1A, SLC22A1, NPRL3, SPN, PLSCR4, SRPK3, PRX, SLC3A2, SLC30A10, CUL9, BNC2, RGS5,
ERC2, RNASEH2A, SLC38A7, DTNA, BBS4, HTR5A, DDX60, DNAJB1, IDS, ADAM28, EPS15, RFX1, RIMS2, RAD50, CD86, RPL18, HOXA11, ADCK2, SOX11, HIC2, DNAH9, RHOV, ASXL2, WSB1, PLP1,
RFPL2, CTSS, PLSCR2, IDUA, HAVCR1, ZWILCH, PLXNA1, SRC, SLC29A1, MYLK, ATP6V1E1, SSTR3, SQLE, PLXNB1, ABHD6, SNTB2, PIP4K2C, POLR3F, REEP4, GRK6

Down-regulated or lower (111):
- LHX1 (LIM homeobox 1)
- HERC2P3 (HERC2 pseudogene 3)
- FOXG1 (forkhead box G1)
- RRN3 (RNA polymerase I transcription factor RRN3)
- AVEN (apoptosis and caspase activation inhibitor)
- ACOX3 (acyl-CoA oxidase 3, pristanoyl)
- CALM3 (calmodulin 3)
- CCDC91 (coiled-coil domain containing 91)
- NRSN2 (neurensin 2)
- FPR2 (formyl peptide receptor 2)
- FUBP1 (far upstream element binding protein 1)
- BTF3P11 (basic transcription factor 3 pseudogene 11)
- BCKDK (branched chain keto acid dehydrogenase kinase)
- AKR1C3 (aldo-keto reductase family 1 member C3)
- KPLCE (KPRP N-terminal and LCE C-terminal like protein)
- CDK18 (cyclin dependent kinase 18)
- B4GALT1 (beta-1,4-galactosyltransferase 1)
- CCR9 (C-C motif chemokine receptor 9)
- DPM3 (dolichyl-phosphate mannosyltransferase subunit 3, regulatory)
- TRIB1 (tribbles pseudokinase 1)
- APOOL (apolipoprotein O like)
- NTRK2 (neurotrophic receptor tyrosine kinase 2)
- OR10J1 (olfactory receptor family 10 subfamily J member 1)
- ABCC6 (ATP binding cassette subfamily C member 6)
- ZNF10 (zinc finger protein 10)
- HHLA1 (HHLA1 neighbor of OC90)
- TOR1AIP1 (torsin 1A interacting protein 1)
- PRKAR1B (protein kinase cAMP-dependent type I regulatory subunit beta)
- DYRK2 (dual specificity tyrosine phosphorylation regulated kinase 2)
- CELF2 (CUGBP Elav-like family member 2)
- ATN1 (atrophin 1)
- CDC20 (cell division cycle 20)
- BMP4 (bone morphogenetic protein 4)
- ITSN2 (intersectin 2)
- MAPKBP1 (mitogen-activated protein kinase binding protein 1)
- GART (phosphoribosylglycinamide formyltransferase, phosphoribosylglycinamide synthetase, phosphoribosylaminoimidazole synthetase)
- ASRGL1 (asparaginase and isoaspartyl peptidase 1)
- KXD1 (KxDL motif containing 1)
- CDHR1 (cadherin related family member 1)
- OGT (O-linked N-acetylglucosamine (GlcNAc) transferase)
- DDX27 (DEAD-box helicase 27)
- ABR (ABR activator of RhoGEF and GTPase)
- DENR (density regulated re-initiation and release factor)
- TMEM38B (transmembrane protein 38B)
- CBLL1 (Cbl proto-oncogene like 1)
- CGREF1 (cell growth regulator with EF-hand domain 1)
- HNRNPA3 (heterogeneous nuclear ribonucleoprotein A3)
- TBC1D19 (TBC1 domain family member 19)
- CHN2 (chimerin 2)
- RFC2 (replication factor C subunit 2)
- RINT1 (RAD50 interactor 1)
- SGF29 (SAGA complex associated factor 29)
- AFF1 (ALF transcription elongation factor 1)
- BRD3OS (BRD3 opposite strand)
- DGCR6L (DiGeorge syndrome critical region gene 6 like)
- ALOX5AP (arachidonate 5-lipoxygenase activating protein)
- NPHP4 (nephrocystin 4)
- AASDHPPT (aminoadipate-semialdehyde dehydrogenase-phosphopantetheinyl transferase)
- MTCL1 (microtubule crosslinking factor 1)
- ACTG1 (actin gamma 1)
- IFNA14 (interferon alpha 14)
- BCL10 (BCL10 immune signaling adaptor)
- LOC100287387 (uncharacterized LOC100287387)
- RBM15B (RNA binding motif protein 15B)
- ASAH1 (N-acylsphingosine amidohydrolase 1)
- APRT (adenine phosphoribosyltransferase)
- RAB11B (RAB11B, member RAS oncogene family)
- ISG20 (interferon stimulated exonuclease gene 20)
- ATP6V1G1 (ATPase H+ transporting V1 subunit G1)
- UFM1 (ubiquitin fold modifier 1)
- BLVRA (biliverdin reductase A)
- LONRF3 (LON peptidase N-terminal domain and ring finger 3)
- CAV2 (caveolin 2)
- FMO2 (flavin containing dimethylaniline monoxygenase 2)
- ACOX1 (acyl-CoA oxidase 1)
- CDH6 (cadherin 6)
- CCL5 (C-C motif chemokine ligand 5)
- C3 (complement C3)
- CACYBP (calcyclin binding protein)
- DAPK2 (death associated protein kinase 2)
- ACAT1 (acetyl-CoA acetyltransferase 1)
- BABAM2 (BRISC and BRCA1 A complex member 2)
- WDR83OS (WD repeat domain 83 opposite strand)
- ERLIN1 (ER lipid raft associated 1)
- CAPZB (capping actin protein of muscle Z-line subunit beta)
- ABHD2 (abhydrolase domain containing 2, acylglycerol lipase)
- IKBKE (inhibitor of nuclear factor kappa B kinase subunit epsilon)
- AKAP8L (A-kinase anchoring protein 8 like)
- ATF4 (activating transcription factor 4)
- AKR1C1 (aldo-keto reductase family 1 member C1)
- EIF3D (eukaryotic translation initiation factor 3 subunit D)
- GABBR2 (gamma-aminobutyric acid type B receptor subunit 2)
- COPS8 (COP9 signalosome subunit 8)
- MFSD1 (major facilitator superfamily domain containing 1)
- EHMT1 (euchromatic histone lysine methyltransferase 1)
- TM9SF1 (transmembrane 9 superfamily member 1)
- DCC (DCC netrin 1 receptor)
- MBNL2 (muscleblind like splicing regulator 2)
- BCLAF1 (BCL2 associated transcription factor 1)
- ADCY2 (adenylate cyclase 2)
- GUF1 (GTP binding elongation factor GUF1)
- RGS9 (regulator of G protein signaling 9)
- ANAPC5 (anaphase promoting complex subunit 5)
- DR1 (down-regulator of transcription 1)
- TP53BP2 (tumor protein p53 binding protein 2)
- ITCH (itchy E3 ubiquitin protein ligase)
- CCKBR (cholecystokinin B receptor)
- CD33 (CD33 molecule)
- AZGP1 (alpha-2-glycoprotein 1, zinc-binding)
- CCDC25 (coiled-coil domain containing 25)
- NRTN (neurturin)
